Organism: Homo sapiens
Source: Enrichr library Old CMAP
Set type: genes differentially expressed after treatment with a drug or compound
Resource: http://www.broadinstitute.org/cmap/

Up-regulated or higher (100):
- MAFF (MAF bZIP transcription factor F)
- BTN3A1 (butyrophilin subfamily 3 member A1)
- IL18 (interleukin 18)
- CFAP410 (cilia and flagella associated protein 410)
- IFIH1 (interferon induced with helicase C domain 1)
- FLJ11292
- BTNL3 (butyrophilin like 3)
- CXCL8 (C-X-C motif chemokine ligand 8)
- HHAT (hedgehog acyltransferase)
- WAS (WASP actin nucleation promoting factor)
- TNFRSF25 (TNF receptor superfamily member 25)
- HROB (homologous recombination factor with OB-fold)
- GRM6 (glutamate metabotropic receptor 6)
- HOPX (HOP homeobox)
- TBXT (T-box transcription factor T)
- ADAM19 (ADAM metallopeptidase domain 19)
- STAT2 (signal transducer and activator of transcription 2)
- TFAP2B (transcription factor AP-2 beta)
- HECW1 (HECT, C2 and WW domain containing E3 ubiquitin protein ligase 1)
- SLC17A7 (solute carrier family 17 member 7)
- DMP1 (dentin matrix acidic phosphoprotein 1)
- MGAT5 (alpha-1,6-mannosylglycoprotein 6-beta-N-acetylglucosaminyltransferase)
- MAPK7 (mitogen-activated protein kinase 7)
- MIIP (migration and invasion inhibitory protein)
- GRM3 (glutamate metabotropic receptor 3)
- FCER1G (Fc epsilon receptor Ig)
- MXD4 (MAX dimerization protein 4)
- GRM7 (glutamate metabotropic receptor 7)
- NFKB2 (nuclear factor kappa B subunit 2)
- CTIF (cap binding complex dependent translation initiation factor)
- ZNF423 (zinc finger protein 423)
- RAB6B (RAB6B, member RAS oncogene family)
- RBFOX1 (RNA binding fox-1 homolog 1)
- ID4 (inhibitor of DNA binding 4)
- GRPR (gastrin releasing peptide receptor)
- CRYGD (crystallin gamma D)
- SLC66A1 (solute carrier family 66 member 1)
- DIO1 (iodothyronine deiodinase 1)
- FMO5 (flavin containing dimethylaniline monoxygenase 5)
- MYOZ3 (myozenin 3)
- GPLD1 (glycosylphosphatidylinositol specific phospholipase D1)
- KRT2 (keratin 2)
- CYP4F12 (cytochrome P450 family 4 subfamily F member 12)
- DNPH1 (2'-deoxynucleoside 5'-phosphate N-hydrolase 1)
- SDS (serine dehydratase)
- EFEMP2 (EGF-like fibulin extracellular matrix protein 2)
- DPF3 (double PHD fingers 3)
- H2BC13 (H2B clustered histone 13)
- TRIM36 (tripartite motif containing 36)
- CTNNA1 (catenin alpha 1)
- HS3ST1 (heparan sulfate-glucosamine 3-sulfotransferase 1)
- TGM2 (transglutaminase 2)
- EN2 (engrailed homeobox 2)
- PGAM2 (phosphoglycerate mutase 2)
- NLRP3 (NLR family pyrin domain containing 3)
- TDRD12 (tudor domain containing 12)
- KMO (kynurenine 3-monooxygenase)
- CD1E (CD1e molecule)
- PIK3CD (phosphatidylinositol-4,5-bisphosphate 3-kinase catalytic subunit delta)
- KMT2A (lysine methyltransferase 2A)
- VCAN (versican)
- KCNH2 (potassium voltage-gated channel subfamily H member 2)
- LIMK1 (LIM domain kinase 1)
- CTNS (cystinosin, lysosomal cystine transporter)
- TBL1Y (transducin beta like 1 Y-linked)
- SYT2 (synaptotagmin 2)
- AP4E1 (adaptor related protein complex 4 subunit epsilon 1)
- CNKSR2 (connector enhancer of kinase suppressor of Ras 2)
- OR2H2 (olfactory receptor family 2 subfamily H member 2)
- XAF1 (XIAP associated factor 1)
- RPH3A (rabphilin 3A)
- SLC14A2 (solute carrier family 14 member 2)
- SH3BP2 (SH3 domain binding protein 2)
- RASGRF1 (Ras protein specific guanine nucleotide releasing factor 1)
- PCK1 (phosphoenolpyruvate carboxykinase 1)
- CPED1 (cadherin like and PC-esterase domain containing 1)
- PTPRCAP (protein tyrosine phosphatase receptor type C associated protein)
- CACNG3 (calcium voltage-gated channel auxiliary subunit gamma 3)
- APOC1 (apolipoprotein C1)
- NOVA2 (NOVA alternative splicing regulator 2)
- WNT6 (Wnt family member 6)
- PAX3 (paired box 3)
- AHSP (alpha hemoglobin stabilizing protein)
- DAPK1 (death associated protein kinase 1)
- NFATC1 (nuclear factor of activated T cells 1)
- DTNA (dystrobrevin alpha)
- ICOSLG (inducible T cell costimulator ligand)
- R3HDM1 (R3H domain containing 1)
- CPA4 (carboxypeptidase A4)
- MAU2 (MAU2 sister chromatid cohesion factor)
- KCNB1 (potassium voltage-gated channel subfamily B member 1)
- TTC38 (tetratricopeptide repeat domain 38)
- MPL (MPL proto-oncogene, thrombopoietin receptor)
- CSDC2 (cold shock domain containing C2)
- SERPINA7 (serpin family A member 7)
- GDF5 (growth differentiation factor 5)
- DUSP13B (dual specificity phosphatase 13B)
- LLGL1 (LLGL scribble cell polarity complex component 1)
- DSC3 (desmocollin 3)
- ADAM5 (ADAM metallopeptidase domain 5 (pseudogene))

Down-regulated or lower (100):
FSTL1, FOXI1, SAP30L-AS1, ITIH2, TICAM1, CRLF1, ELSPBP1, SNTA1, EXO5, LOC171220, TDRD1, CDH18, IGSF6, H1-4, CLSTN2, SERGEF, HTR1F, KDM8, TCTN1, PCOTH, MAL, OSMR, TET3, SCRN3, IFI27,
KIFC3, KRT24, C19orf73, THBS3, FKBP5, PRKAA2, TUBA4B, TM4SF5, GSTP1, EFNA3, SOAT2, VASH2, PLEKHS1, N4BP3, KIAA0319L, MXD3, MAPK10, POPDC3, HEY2, WFDC2, KHDRBS3, ZNF286A, B4GALT2, FSHB, TMEM209,
SRPX, NDE1, LTBP2, PLXNB3, GATA4, GREB1L, PHEX, DEPDC5, OVGP1, ABCB8, MAGI1, RNF122, LGALS9, RND1, CHST8, TAOK1, FGL1, ICAM4, C5AR2, GMPR, GFI1, TMEM121, DNMT3A, S100A7, TRPC4AP,
OLFML2A, DNASE1L2, ITGA3, PDK4, TOP6BL, CTDP1, SGCE, VIM, PICK1, H2AC15, ROBO3, DTX2, PARP3, PDPR, PIP5K1A, ARID5A, RAB40C, SLC12A6, BMP4, EXOC5, HCN4, SHARPIN, TBC1D2, RASAL1, RFXAP

Set: chlorambucil-4345
